Gene list: Taurocholic-Acid
Species: Homo sapiens
Database: Enrichr library LINCS L1000 Chem Pert Consensus Sigs
Set type: genes differentially expressed after treatment with a drug or compound
Resource: https://maayanlab.cloud/sigcom-lincs/#/Download

Up-regulated or higher (244):
ACTG2, ADD3, ADGRG2, ADGRG6, ADGRL2, AHNAK2, AKR1B10, AKT3, ALCAM, ALDH1A1, ALDH8A1, ALOX15B, ANXA10, ANXA3, ANXA6, ARHGAP29, ARHGDIB, ARMCX2, ARPP19, ARTN, ATG3, ATP5F1E, ATP6V1D, ATP8B1, BANK1,
BCL2L1, BDNF, BEX1, BRCA1, C1GALT1, CALML3, CASP10, CAV2, CCN2, CCNF, CCNG1, CD200, CDC42EP3, CDKN1B, CEACAM5, CEACAM6, CETN3, CFH, CHAC1, CLEC2B, COL14A1, COL6A3, COPS4, CORO1A, CPE,
CSRP2, CST7, CSTA, CTBP2, CTSG, CX3CR1, CXCL12, CXCL14, CXCL9, DEFB1, DIP2C, DKK1, DLK1, DNMBP, DPYD, DPYSL3, DUOX2, DYSF, EAF2, EFHD2, EIF2D, ELK3, ERLIN2, F2RL1, FABP5,
FAT4, FKBP3, FNBP1L, FRZB, FSTL1, FUT8, G0S2, GABRP, GALC, GBP1, GCA, GCNT3, GJA1, GNG11, GOLGA8H, GPRC5B, GPX2, GRAMD1C, GREM1, GRK5, GRP, GSPT2, GSS, GSTA1, GSTM3,
GTF2H5, HACD3, HEATR1, HES1, HMGN3, HNRNPH1, HOMER1, HOPX, ICAM2, ID4, IFI16, IFI27, IFT25, IGF1R, IGFBP4, IKZF1, IL6ST, INHBB, IRF1, JCHAIN, JPT1, KCNJ16, KCNMB1, KCTD12, KDM6A,
KLK11, KRT1, KRT2, LAMC2, LAS1L, LCN2, LDHB, LGALS3BP, LMO2, LRRC17, LRRC40, LSM5, LY75, LYL1, LYZ, MARCKS, MARCKSL1, MATN2, MBP, MET, MSN, MUC5AC, MYBPC1, MYL9, MZB1,
NAV3, NCAPG, NFIB, NID2, NKG7, NPTX1, NPY, NRN1, NUP93, OGFRL1, OXTR, PAIP2B, PDCD4, PEG10, PF4, PFDN4, PHF20, PIK3CG, PKN2, PLAAT3, PLAC8, PLEK, PLK2, PLS3, PLXNC1,
PNMA2, POLE2, POLG2, POLR2I, PRKAR1A, PRPS2, PTHLH, PUF60, RAPGEF2, RBPMS, RECK, RGS4, RGS5, RNF167, RPS17, RPS27L, RRAGD, RTN1, RWDD3, S100A8, S100P, SELE, SERPINB3, SERPINE2, SHOC2,
SKAP2, SLC15A2, SLCO4C1, SMAD3, SMC1A, SMS, SMURF2, SORBS3, SORL1, SPAG16, SPINK1, SRGN, STK17A, STOM, STUB1, SULT1C2, SUV39H1, SWAP70, TARP, TBC1D4, TESC, TFPI2, TLE1, TM4SF1, TM4SF4,
TMEM47, TOMM34, TRIM29, TRIOBP, TRIP6, TSPAN8, TSPO, TSPYL5, TUBA4A, UBR7, UPK1B, UROD, VLDLR, VNN1, WDTC1, WWTR1, ZBTB18, ZFAND6, ZNF721

Down-regulated or lower (245):
ADH1B, ADIPOQ, AKAP8L, ANKRD10, AP1S1, ASNS, ASPN, ATF3, ATP1B3, ATP6AP1, ATP6V0E2, BCAT1, BCL7B, BRD2, BRD4, BTG3, CAMK2N1, CCDC86, CCL20, CCNB1IP1, CCNB2, CD14, CD163, CD1B, CD1E,
CD44, CD74, CD9, CEBPB, CEMIP, CES2, CFB, CHN1, CLTC, COL10A1, COL11A1, COL5A2, COLEC12, CPB1, CPM, CRABP2, CSF1R, CST3, CTSK, CTSZ, CUX1, CXADR, CYB5B, DAB2, DDIT4,
DDX21, DDX39A, DDX3Y, DENND1B, DHCR7, DLX2, DSE, DSP, DSTN, EEF1A2, EGFL6, EIF1AY, EIF4G1, EMP1, EMX2, EPCAM, ESR1, EXPH5, F13A1, FAP, FASN, FKBP11, FRY, FTH1, GABARAPL1,
GALNT12, GALNT7, GATA3, GPR183, GRB7, GRIA2, GSDMB, HERPUD1, HLA-DQA1, HMOX1, HOXB2, HOXB6, HPCAL1, IFI30, IGFBP2, IL10RA, IL17RB, IL1RN, IL7R, INHBA, INSIG1, IRF8, ISG15, ISYNA1, ITM2C,
JAG1, KCND3, KCNK3, KCNS3, KDM5D, KIF1B, KLF6, KLF9, KLHL21, KRT16, KRT18, LEF1, LEPROT, LHFPL2, LIMA1, LOX, LRRC15, LRRC59, LRRFIP1, LTF, LUM, MBOAT7, MCOLN1, ME1, METRN,
MFAP5, MKNK1, MLXIP, MMP1, MMP11, MMP19, MMP3, MREG, MRPS16, MS4A4A, MSX1, MT1M, MTA1, MTHFD2, MYO6, NAXD, NELL2, NPIPA1, NQO1, NRCAM, NUPR1, OBSL1, OLR1, OSR2, P2RX4,
PCBP2, PCK1, PCK2, PCSK1, PGGHG, PHGDH, PHLDA2, PI3, PI4KA, PIEZO1, PLA2G2A, PMP22, POR, POSTN, PRAME, PSAP, PSAT1, PSMD2, PSMD3, PTMS, RAD23B, RBPJ, RETREG1, RETSAT, RHOBTB3,
RPL10, RPS4Y1, RPS6KA1, RXRA, S100A14, SCD, SCD5, SCGB1D2, SCGB2A2, SEC13, SELENBP1, SERPINA1, SERPINA3, SERPINA5, SERPING1, SERPINH1, SETD5, SFRP4, SIK1, SINHCAF, SLC16A1, SLC16A6, SLC1A1, SLC1A3, SLC26A2,
SLC27A3, SLC38A1, SLC39A14, SLC3A2, SLC6A8, SLC7A1, SLC7A11, SLC7A5, SLCO4A1, SMAD1, SOWAHC, SPON1, SQLE, SSR4, SULF1, SYBU, TACC1, TBX3, TDP2, TENT5A, TEX10, TFRC, TGFBR3, TIGAR, TIMP3,
TMBIM6, TNNT1, TPCN1, TPM4, TRAF5, TRPS1, TSC22D1, TTC13, UGT2B17, UNC119B, VAMP7, VEGFA, VSIG4, VWA8, ZDHHC11, ZEB1, ZIC1, ZKSCAN1, ZNF331, ZNF586
